LACTB2
Homo sapiens, Harmonizome dataset CM4AI KOLF21J CRISPRi Gene Perturbation Atlas

lactamase, beta 2.  (NCBI Entrez Gene Database, 51110)

Set type: gene perturbation
Association: gene-gene perturbation associations by differential expression of gene A following perturbation of gene B
Measurement: gene expression by RNA-seq

Increased expression (274):
MAMDC4, NPFF, EVPLL, CNTFR, RGCC, DUSP10, TMEM229A, TIMP3, GRAPL, PADI1, GABRR1, FGF20, CRYBB3, HRH4, BRDT, HAPLN2, BTN3A3, ADGRG1, FBXO39, REC114, PRR18, GPR62, SLC39A12, FAM181B, F2,
LIF, MEIS1, ASCL5, BTNL2, SLC5A1, CORO6, MUC22, CD40LG, SETSIP, LY86, LGALS2, NKX3-2, NWD2, GJA4, RTP3, PRR29, FAM90A26, GJB4, MYBPHL, MAS1, MGAM2, AZGP1, OLIG1, TNFSF10, GPR26,
GIMAP4, PTGER1, TRAT1, CYP4F12, RAPSN, F7, CSMD2, MS4A15, SPINK13, HORMAD2, PGBDF, TBX15, SLC25A41, TMEM121, SH2D6, ZNF560, KCNE2, EPS8, PCDHA2, FAM90A12, CFAP65, NECTIN4, IRAG2, ALDOB, KY,
HTRA4, TBC1D3B, LPIN2, TMPRSS6, OR1R1, RPS7, TTLL13, CBLIF, RTL9, SPMIP11, LITAFD, FAM240A, WASL-DT, LINC02268, H3C13, SMIM45, OR52P1, TENT5D, TEX55, CFAP157, WDR64, MYEOV, SLC12A3, GZMM, TLR2,
NPNT, OR2AT4, TMEM235, HPR, DSG1, TNFRSF14, TNFRSF17, MAGEB1, PIWIL3, PIWIL1, CCR3, GC, GPR37L1, CSAG2, LRRN4CL, SOAT2, BEST3, NPIPB8, LRRC72, PLEK2, TIMD4, C9, CFAP99, OR6J1, IL40,
ZP1, LMOD2, EBF4, OTOP2, CRHBP, TPTE2, FATE1, THTPA, CLPS, PENK, LMAN1L, FIGLA, LRRC25, TSPAN32, CD28, ARHGAP20, CTSF, KRT17, DMRT1, RESP18, FBXO47, C11orf16, CPA2, FBXO40, RSPH10B,
P2RX2, C6orf15, VWA3A, PRM1, BPIFB1, AQP9, HHLA2, QNG1, CTAGE4, ANKRD53, CHRNA2, FSHR, CAMK2A, TOPAZ1, APOL1, GJC2, ESPNL, GPR78, CYP4B1, TAS2R41, IFITM10, GOLGA8R, BTG4, SLC25A31, CHRDL2,
ZNF648, WFDC13, POPDC2, CD34, ANKRD30B, PF4V1, KCNA5, SPNS3, FAIM2, LRRC24, CHAD, GALNT15, TLDC2, ROM1, NUTM2B, CLCNKA, PHOX2A, CARD6, TMPRSS13, SLC35F6, TMEM204, UBE2QL1, DYRK1A, ZCCHC18, CCR9,
ARHGAP24, PCDHGA7, KLHL22, GTF2I, PDE4D, WDR73, PISD, HSPA5, CRIPTO, MCOLN3, LMBR1, NPIPA1, ZNF207, MYO1A, CPNE8-AS1, IRX1, ARMC5, MAP2K5-DT, HGS, STPG2, HDAC5, CAB39L, EME1, FBXO24, KLK7,
VPS39, USP39, SLC38A7, GOLGA8A, CIRSR, SH3GLB1, ANK1, FNDC11, UQCRC1, TMC3, KPNA7, SLC9A2, CCDC51, CWC22, MED1, ZNF841, PRRC2A, SLC52A1, HSBP1L1, ERFE, SREBF1, CDC45, EIF2B3, NPFFR2, SHISA7,
SNAPC1, C5orf24, TTLL12, TVP23A, CUTA, ACLY, PKHD1, ANKS3, ABHD12B, SRP14, ARL13B, MAP2K7, EMC4, HTATIP2, TNPO3, CEP120, CDK6, RPL29, GDAP2, SLC26A8, PRP4K, TBC1D12, ORC1, CKS1B

Decreased expression (120):
NTNG2 MYO15A FBXO4 MRO HIGD1B CACNA2D4 CLPSL1 PDZD9 HGF ELF4 TMEM176A SPOCK2 TRIM17 PPP1R3C B3GNT3 MOGAT3 ARRDC2 KRTAP13-4 AMIGO3 NRGN LPA HCST USP50 SFTPD LHCGR
AMIGO1 ZAR1L IFIH1 NGEF CTSO CCDC9B LHX2 LGALS14 FLACC1 ADGRL4 RASA4 ABI3 PTH2R PIWIL2 SCARF1 LOC124904942 LIME1 DRICH1 VCX3B CAGE1 SLC10A1 GCLM THBS1 AP5S1 LYSMD2
PTGES3L ZNF764 NDUFV3 RANBP9 DDX24 PRKAG2 ATP2B4 PDCD11 PCIF1 PROSER3 H2AC16 LARP4B FRZB TKFC XKR9 OAS3 C5AR1 CTSB TROAP FGD3 LDLRAD3 COX7C KRTDAP DCAF4L1 SYBU
UBA52 SLC25A11 EIF4A1 JUND SLIRP GPR162 TRIM68 BMP2 R3HCC1L NTMT2 CAPN13 NCK2 SPIN2A SERINC1 ZSCAN23 SERPINH1 PIP4K2B GTF2A1 STXBP1 UBOX5 NET1 ZBTB40 SLC3A1 TAS2R31 STK31
CRYGB DNAAF19 EFHB PWWP2B CDCA4 ZSWIM7 ACSL3 FIP1L1 PHETA1 NMRK2 MAGOH TRIM56 SRGAP2C EXOSC6 AMMECR1 SERPINI1 SRRM3 CDH7 SETD1A SPACA6
